Gene list: CPC003 VCAP 24H-tiotidine-10.0
Species: Homo sapiens
Database: Enrichr library LINCS L1000 Chem Pert
Set type: genes differentially expressed after treatment with a drug or compound
Resource: https://clue.io/

Up-regulated or higher (117):
WASHC3, ITPR1, FUBP1, APBB2, FBXO24, UGDH, NPHP4, NR4A3, CD4, HESX1, ADRA1A, BGN, REEP4, ZBTB24, DCUN1D4, GJB3, COMMD8, XK, ARHGAP19, PPID, AK2, CD1C, IMPG1, PPP2R5D, SPICE1,
COCH, NRXN2, NPM1, ARHGAP22, MAMLD1, GAL, IQCH, CDK10, SLC25A4, MPZL1, HNRNPH2, IGHM, CXCR5, PGAM1, AAK1, ZFAND5, H2BC5, ABCC5, MAGOHB, MYCBP, SYNRG, TM6SF1, TFEB, ADAM28, GNPAT,
DNAI2, MVB12B, ADAP1, NR4A1, TAF6, AASS, FBLN2, KHDRBS1, ITIH4, NR0B1, CAD, RELB, CYP2C9, GNB1, CRYGC, GTPBP8, JAG2, PDE4DIP, ELL2, LDLRAP1, BTBD7, DMAC2, CHRM2, PRKX, CEP76,
NPEPL1, INF2, ING1, PLEKHH3, ASB4, HUS1, DOP1A, KLHL9, NPAS2, ECEL1, KLHL35, IGF1R, IREB2, CDC42EP1, IGKC, RBKS, PTPN13, PSMD10, ADAMTS7, NPRL3, NR0B2, PRRC2A, KCNK15, AHCYL2, PRAMEF11,
CAST, CRYGB, GNL3L, SMARCC1, PLCE1, ALOX5AP, KAZN, COL4A3, CPD, PRKCH, TAPBPL, NUDT9, TAX1BP1, NFKBIB, PRDM16, CDC42EP4, LYST

Down-regulated or lower (47):
AKR1C1, AQP8, FBXO38, MAGEB2, ANKRD12, PUM2, RREB1, COL11A1, CDC14B, CCNL2, ATF7IP, ATG3, INPP1, EP300, NMT1, CD58, PLXND1, DNAJC9, CPNE3, SLC35F6, CMPK1, EVA1B, CD81, CACNB1, ABCE1,
CDHR1, CD47, LINC00588, NR2C2, FAM53B, CASP10, EDEM1, NR2E1, CREBBP, COMMD4, FASTKD5, FXR1, ARPP19, SLC26A1, CLN3, RETREG2, CDC42BPA, CPNE6, SMC3, BPESC1, CASKIN2, TRAF5
